# PRKACB knockdown 96h HEPG2

Organism: Homo sapiens
Source: Enrichr library L1000 Kinase and GPCR Perturbations
Set type: genes differentially expressed after knockdown, knockout, mutation or overexpression of the named gene
Resource: https://clue.io/

Up-regulated or higher (300):
AAK1 ACKR5 ADAM18 ADAM20 ADAM30 ADAM5 ADAMTS12 ADAMTS20 ADARB2 ADGB ADRB3 AFG3L2 AKIRIN2-AS1 ALDOAP2 ALKBH4 ALX4 AMBN AMELX ANKMY1 ANP32CP APOE AQR ARHGEF15 ARK2N ATP2B3
ATP6V1C1 ATPAF2 AVPR1B BLTP1 BMP3 BRIX1 BTRC C14ORF56 C1orf159 C3orf36 C5AR2 CAB39L CABP1 CACNA1G CAMK2A CAPN10 CCDC144A CCDC33 CCZ1 CDC14A CDC5L CDK13 CDK20 CELF1 CEMP1
CEP250 CEP43 CEP97 CFAP410 CFAP43 CFAP44 CFAP46 CLDN17 CNGB1 CNNM2 COPS2 CPLX2 CRYBB3 CSPP1 CTAGE1 CTAGE11P CYLC1 CYP2U1 DAPK2 DDR1-DT DIAPH2-AS1 DLG2 DLGAP2 DLX4 DNAH3
DNAH9 DNAI2 DNAI4 DNAJC28 DNM1 DOC2A DRC11 EDRF1 ELAC2 EPB41L4A-DT EPB41L5 EPHA5 ETAA1 EXOSC1 FAM120C FAM182B FAM186A FAM224A FAM66D FARSA FASTKD4 FLJ11292 FLJ13224 FLT4 FRMPD4
FSTL4 GAD2 GCNT4 GFOD1 GJA8 GLP1R GLP2R GLRA3 GNAT3 GNGT1 GPATCH3 GPR22 GPR45 GRIK4 GRIN2B GRM7 GUCY1A2 GUCY1B2 H1-5 H2AC16 H2AC4 HCG4B HCN4 HNRNPA3P1 HR
HTR7P1 IFNA4 IGH IL17A IL25 INSL6 IQCH IQCK ITSN2 JRK KANK3 KAZN KCNA2 KCNJ6 KCNJ9 KCNK7 KCNV1 KIAA0319 KIAA1654 KRT38 KRT85 LCOR LIFR LOC100128640 LOC100130741
LOC145678 LOC57399 LOC730227 LRIT1 LRRC37BP1 LRRC41 LUC7L2 LY6G6E MAGEA8 MAST1 MC3R MCM3AP MED25 MIER2 MINAR1 MIP MOGAT2 MRM1 MTFR1 MTHFSD MTMR7 MTNR1A MUSK MYCNOS NCOA2
NCOR1 NCR1 NDUFAF5 NF1 NMBR NOL10 NPY2R NUP160 OPRD1 OPRM1 OR2B2 OR2J2 OR52A1 OR7C1 OR7E14P OR7E19P OR7E24 OTUD7B P2RX6 PAX9 PBOV1 PCDHB1 PCDHGA3 PCDHGA8 PCDHGB6
PDE12 PDE3A PHF24 PKD1L1-AS1 PKD2L2 PKNOX1 PLP2 PMCHL1 POLR1C PPEF2 PPIAL4A PPP5C PRKAA2 PRKAR1B PRO2012 PRO2964 PRPF38B PRY PTPRB QSER1 RAD21L1 RARS2 RBM28 RBM5 RGS6
RIMS2 RPA4 RPL13A RPS14 RPS3A RPS6KA6 RPSA RRN3P1 RRP8 RUNX2 SBNO1 SCAND2P SH3GL3 SHANK2 SLC14A2 SLC22A6 SLC39A9 SLC4A5 SLC6A7 SMNDC1 SNX13 SPACA1 SPAM1 SPATA6L SPIDR
SPIN2A SPTLC3 ST3GAL4 STXBP5L SUPT6H SYN2 TAPT1 TAS2R7 TAS2R8 TBC1D2B TBR1 TBX1 TBX5 TBX6 TEX41 THAP3 TIAM1 TIMM8A TMOD2 TNR TP53AIP1 TRBV10-2 TRMO TRMT44 TRMT9B
TRPM3 TSGA10 TTC21B TTLL5 TUBA8 VCPIP1 VENTXP1 VPS50 WNT8B WSCD2 ZNF132 ZNF197 ZNF205-AS1 ZNF287 ZNF355P ZNF460 ZNF480 ZNF528 ZNF550 ZNF613 ZNF614 ZNF639 ZNF695 ZNF75D ZSCAN12

Down-regulated or lower (300):
AANAT, ADAMTSL4, ADPRH, ADTRP, AGRP, AMOT, ANKLE2, ANXA7, AP3B1, APC2, APEH, ARHGAP1, ARL6IP4, ARMCX4, ARPIN, ATF7IP, ATG9A, ATP6V0A1, ATP6V0A2, ATP9B, AVPR1A, AVPR2, AZI2, BAIAP2, BCL7B,
BCS1L, BLVRA, BORA, BRAP, C14orf93, CACNA1B, CADM4, CARD10, CC2D1A, CCDC9, CCR8, CD86, CDH15, CGGBP1, CHEK1, CHRNA4, CHRNE, CIZ1, CLDN9, CNNM3, CNOT9, COG7, COPE, CRHR1, CRKL,
CSNK1E, CTNNBL1, CYP20A1, CYP2D6, DCAKD, DCLK2, DCUN1D1, DDX19A, DELE1, DENND2A, DENND5B, DGKQ, DNAH2, DOP1A, DPH2, DPY19L1P1, DPYSL2, DRD1, DRD2, DTX2, DUSP7, DUSP8, DVL3, DYNC2I1, EIF4EBP2,
ELAVL1, EMX1, EPM2A, ERAP1, ESS2, ETV3, ETV6, EXOSC2, EXTL3, FAABTP, FBXO7, FGF22, FLCN, FOLR3, FSHB, FUT2, FUT3, FUT6, GGA3, GH2, GLE1, GLI2, GMPPA, GNL3L, GNL3LP1,
GNRH2, GOLGA2, GOSR2, GPR132, GPR37L1, GRIA4, GTF2F1, GTPBP1, H2BC11, H6PD, HAAO, HAPLN2, HCN2, HDAC5, HEATR6, HPS1, HTR1D, IKBKE, IKZF4, INPP5K, INSRR, IRF4, ISG20L2, ITGB3, ITPK1,
JAK3, KCNA10, KCNAB1, KCNIP2, KEAP1, KIAA0894, KLHL22, KNTC1, KRT19P2, KRT3, LHX1, LIMD1, LINC00574, LOC220077, LOC729164, LRCH3, MAP3K14, MAPK11, MAPK1IP1L, MAPKAP1, MAPKAPK3, MARCHF2, MARS1, MAT2A, MAU2,
MCPH1, MED18, MEGF8, MIIP, MKRN3, MON1B, MON2, MR1, MRPL19, MSI1, MST1R, MTA2, MYT1L, NAA60, NABP2, NACA4P, NAGA, NAGLU, NAIP, NCAPH2, NGRN, NIT1, NOVA2, NSL1, NSMCE4A,
NTSR1, NUP50, OGFOD3, OPA3, OR10H1, OR11A1, P3H3, PACS2, PAK2, PAPPA2, PARP3, PATZ1, PCBD1, PCBP1, PCBP3, PDLIM7, PDZD7, PFKFB1, PGAP6, PI4KA, PITX3, PIWIL2, PKDREJ, PLD2, POLDIP3,
POLM, POU6F1, PPARD, PPP2R5D, PSPN, PTAFR, PTGES3, PTGS2, PTPN21, PTPRS, PUS7L, PXN, R3HCC1, RAB5B, RAI1, RBBP9, RELA, RFWD3, RHEB, RIMS3, RLBP1, RMND5B, RNF10, RNF216, RNF31,
RNFT2, RPN1, RPS29, RPS6KA4, RRP1B, RUBCN, RXYLT1, S1PR2, SDC1, SEMA6B, SENP5, SFI1, SGPL1, SLC2A4, SLC35C1, SLC35E1, SLC8A1, SLC9A7, SMIM2, SMTN, SORBS1, SP3P, SPTLC2, SRC, SRSF1,
ST3GAL2, STK4, SUN2, SUOX, TADA2A, TADA3, TBC1D30, TBCD, TCFL5, TCP11L1, TEX14, TFIP11, TFR2, TIMELESS, TIMM50, TMEM121, TMEM238L, TMEM63A, TNFSF8, TNK2, TP53TG5, TRAIP, TRAP1, TRIM46, TTC31,
UBE2D1, UFL1, USP39, VAMP4, VASH2, VIPR2, VWA7, WDR1, WFDC8, WNT16, WNT2B, XRCC4, YY1, ZBTB7A, ZFP37, ZFR2, ZHX3, ZMYM6, ZNF408, ZNF467, ZNF692, ZNF696, ZNF771, ZNF821, ZSCAN32
